Organism: Mus musculus
Source: Enrichr library RNAseq Automatic GEO Signatures Mouse
Set type: genes differentially expressed between conditions of a GEO RNA-seq study

Up-regulated or higher (250):
Gm10182, Peli1, Prok1, Camk2d, GM10721, Slfn2, Satb1, Sytl1, Arhgef3, Inf2, Cd81, Usp40, St6gal1, Zfp326, Slamf6, Vps54, Mtmr3, Map3k5, Cpeb2, Bach2, Bcl11b, Hmgb1-ps8, Gldc, Sla, Rasgrp1,
Ptgir, Ubxn11, Iffo2, Tent5a, Klf3, Carmil2, Ass1, Adcy9, Ldlrap1, Top2a, Inpp4b, Atp10d, Ncoa3, Man1a, St3gal2, Mfhas1, Pde2a, Slamf1, Tspan32, Axin2, Gm8369, Galnt10, Il6ra, Ltb, Stambpl1,
Cd2ap, Map3k8, Nrn1, Mov10, Gm17169, Gm17212, Gvin3, Gm9208, Ms4a6b, Cd6, Gbp11, Vipr1, Cysltr1, Izumo1r, Itga4, Adam6b, Gm44126, Samhd1, Trac, Itih5, Il2ra, Tmcc3, Gm11737, Tgfbr3, Dpp4,
Nxpe3, Cd80, Usp45, Ccn3, Slc12a2, Cited2, Fsd1l, Npc2, Rere, Tnfrsf18, Arhgef11, Crim1, Ar, Traj14, Lyst, Nrp1, Traj18, Usp33, Rasa1, Dst, Pim1, Susd6, Arhgef18, Arhgap5, Znrf3,
Plxnc1, Lpcat1, Rhoc, Il7r, Mpp1, Plxnd1, Hap1, Cyth1, Ahcyl2, Macf1, Rcn1, Tox, Traf3, Dgkd, Gramd4, Tnfrsf25, Ccm2, Als2cl, Dennd5a, Traj28, Zc3h12d, 6430571L13Rik, Adcy6, Arhgap29, Usp6nl,
Tnfsf8, Polg, Gm44503, Arid1b, Traj40, Kbtbd11, Nav1, Btla, Map6, Slfn1, Lamc1, Rabgap1l, Pcx, Gm7536, Prkca, Sell, Mbnl1, Tasp1, Zfp467, Nacad, Enc1, Adamts6, Lonrf3, Ppm1l, Traj34,
Il4ra, Drc1, Akap13, Abcg1, Gm26528, Kcnh4, Mboat1, Abcg3, Itpr2, St8sia4, Tecpr1, Arhgap4, Pde4b, Sbk1, Ccr4, Rnpepl1, H60b, Pitpnm2, Ighv1-33, Nfix, Chl1, Adgre5, Trib2, Dclk2, Rpl18-ps1,
Gm16420, Cpd, Gpld1, Capg, GM10718, Tbc1d16, Cd101, Ikbke, F830016B08Rik, Mgst2, Cd2, Cradd, Map3k20, Ighm, Fas, Syde2, Ripor2, Cndp2, Stxbp6, Orai2, Espn, Enah, Fyb1, Gm17213, Cxcr3,
Mllt3, Cd8b1, Crmp1, Syne2, Cd86, Tmtc4, Sgms1, Gm1972, Kat2b, Ptgfrn, Tlr1, Cd248, P2ry10b, Ms4a4c, Atp13a2, Gm12470, Tgfbr1, Lyl1, Pros1, Neurl1b, Cd5, Socs2, Gpr146, Lama5, 4930523C07Rik,
Sox5, Dgka, Lef1, Rgs1, Kif13a, Ift81, Micall1, Scn9a, Setbp1, Pkp4, Ccr7, Gm7666, Ighd, Igfbp4, Sh3pxd2a, Syne3, Gimap3, Fnip1, Limd2, Fry, Gabrb3, Gpr174, Dnajc10, Fam53b, Runx1

Down-regulated or lower (250):
1500009L16Rik, 4930486L24Rik, Abhd2, Acsf2, Adam8, Adamts14, Adamts7, Adgrg3, Ahr, AI661453, Arap3, Arfgef3, Arhgef12, Arhgef25, Arl15, Arsb, Asph, Atp2b4, Atp6v0a1, Atp8b4, B4galnt4, B4galt2, B4galt5, Bcat1, Blcap,
Bspry, Btg3, Camk2n1, Ccdc136, Ccr2, Ccr5, Cd160, Cd244a, Cd72, Cd93, Cd96, Cdc14a, Ceacam16, Cercam, Cers6, Chst11, Chsy1, Cldn12, Cldnd2, Clnk, Cmtm7, Ctnnd2, Ctsd, Cux1, Cxadr,
Cxcr6, Ahrr, Dennd3, Dennd4a, Dgkh, Diaph2, Dmwd, Dnajb6, Dnmt3l-ps1, Dock5, Dock6, Dse, Dus2, Dusp4, Dusp5, Ehd1, Emid1, Emilin2, Entpd1, Eomes, Errfi1, Esm1, Etfb, Fads2, Fads3,
Fam20a, Fasl, Fat1, Fgd6, Fhl2, Fndc3a, Foxred2, Frmd4b, Gadd45g, Galnt3, Gcat, Gch1, Gcnt1, Gem, Gm10600, GM43337, Gm5466, Gm8774, Gpr183, Gpr34, Gzma, Gzmb, Haao, Havcr2, Hid1,
Hip1, Hk2, Id2, Ier3, Ifi206, Ifitm1, Ifitm2, Ifitm3, Igha, Igsf5, Il10, Il12rb1, Il1rl1, Itgae, Itgal, Itgav, Itgb2l, Jarid2, Kdm3a, Klhl30, Klhl5, Klrc2, Lag3, Large1, Lcn4,
Lgals3, Lilrb4b, Litaf, Lmtk3, Lrrk1, Lrrn3, Lrrtm2, Lss, Man2b2, Mctp2, Med12l, Megf8, Mgat5, Mmd, Pfn2, mt-Nd4l, Mthfd1l, Mtss1, Mvb12b, Mx1, Myo10, Myo1e, Myo1f, Nckap1, Nedd4,
Nf1, Nfil3, Nkg7, Nlgn2, Nnat, Nptn, Nr4a3, Numbl, Optn, P2ry14, Parp8, Pde4a, Pfkp, Pgd, Pgghg, Pgk1, Pik3ap1, Plcg2, Plch1, Plekhg3, Pltp, Ppp1r3b, Prelid2, Prf1, Prr36,
Prr5, Prrg1, Pstpip1, Ptpn3, Pvrig, Pvrig-ps, Rab27a, Rasgrp4, Rec114, Rhoq, Rnf13, Rnf130, Rnf43, RP24-243J4.5, Scd1, Scd2, Selenon, Serpinb9, Sh2d2a, Sh2d5, Sh3bp2, Sipa1l1, Slamf7, Slc16a6, Slc24a1,
Slc24a3, Slc25a13, Slc2a3, Slc35a2, Slc39a14, Slc7a5, Slc9a9, Slfn10, Smap2, Sp4, Spag9, Spats2, Spire1, Spred1, Spry4, Srgap3, Sult2b1, Swap70, Syngap1, Sytl3, Tacc1, Tanc2, Tbc1d2b, Tgif1, Tjp1,
Tnfrsf21, Tnfrsf8, Tnfrsf9, Tnfsf10, Tpi1, Trgc2, Trgc4, Trgv2, Trim36, Trps1, Tspan9, Tulp4, Ugcg, Unc13a, Vash1, Vezt, Vmp1, Wdr95, Ybx3, Zbtb32, Zfand4, Zfp512, Zfp608, Zfp704, Zyx

Set: Runx3 Ctl Chr Assoc GSE111135 2
Study: GSE111135
